# BRD-K37687095_AZD-8330_HS578T_24_h_10_um

Organism: Homo sapiens
Source: Harmonizome dataset LINCS L1000 CMAP Signatures of Differentially Expressed Genes for Small Molecules
Set type: small molecule perturbation
Association: gene-small molecule associations by differential expression of gene following small molecule perturbation
Measurement: gene expression by L1000 assay

Increased expression (114):
- FLRT3 (fibronectin leucine rich transmembrane protein 3)
- QKI (QKI, KH domain containing RNA binding)
- HLA-DQA1 (major histocompatibility complex, class II, DQ alpha 1)
- LCN2 (lipocalin 2)
- RAB9A (RAB9A, member RAS oncogene family)
- MSMO1 (methylsterol monooxygenase 1)
- CSRP2 (cysteine and glycine rich protein 2)
- SERPINA3 (serpin family A member 3)
- CD58 (CD58 molecule)
- YPEL5 (yippee like 5)
- GOLGA8A (golgin A8 family member A)
- PI3 (peptidase inhibitor 3)
- ARID5B (AT-rich interaction domain 5B)
- H2AC6 (H2A clustered histone 6)
- ATF3 (activating transcription factor 3)
- SLPI (secretory leukocyte peptidase inhibitor)
- SERPINB9 (serpin family B member 9)
- SERPINA5 (serpin family A member 5)
- KDM5B (lysine demethylase 5B)
- VLDLR (very low density lipoprotein receptor)
- DHCR24 (24-dehydrocholesterol reductase)
- PDZK1IP1 (PDZK1 interacting protein 1)
- TUSC3 (tumor suppressor candidate 3)
- GPC4 (glypican 4)
- OSBPL9 (oxysterol binding protein like 9)
- CNN1 (calponin 1)
- SSR4 (signal sequence receptor subunit 4)
- LTBP3 (latent transforming growth factor beta binding protein 3)
- LPL (lipoprotein lipase)
- FOLR1 (folate receptor alpha)
- SOX4 (SRY-box transcription factor 4)
- SELENOP (selenoprotein P)
- HMOX1 (heme oxygenase 1)
- ACTC1 (actin alpha cardiac muscle 1)
- CDKN1C (cyclin dependent kinase inhibitor 1C)
- RHOB (ras homolog family member B)
- GSTM3 (glutathione S-transferase mu 3)
- AAMDC (adipogenesis associated Mth938 domain containing)
- RARRES2 (retinoic acid receptor responder 2)
- ROBO1 (roundabout guidance receptor 1)
- S100A7 (S100 calcium binding protein A7)
- DDR1 (discoidin domain receptor tyrosine kinase 1)
- VAT1 (vesicle amine transport 1)
- NPR3 (natriuretic peptide receptor 3)
- CES1 (carboxylesterase 1)
- CRYAB (crystallin alpha B)
- BST2 (bone marrow stromal cell antigen 2)
- RCN1 (reticulocalbin 1)
- S100A8 (S100 calcium binding protein A8)
- MXI1 (MAX interactor 1, dimerization protein)
- ID2 (inhibitor of DNA binding 2)
- S100A9 (S100 calcium binding protein A9)
- NUPR1 (nuclear protein 1, transcriptional regulator)
- SCD (stearoyl-CoA desaturase)
- PGGHG (protein-glucosylgalactosylhydroxylysine glucosidase)
- NEFH (neurofilament heavy chain)
- SLC1A4 (solute carrier family 1 member 4)
- DIAPH2 (diaphanous related formin 2)
- CEACAM5 (CEA cell adhesion molecule 5)
- PALLD (palladin, cytoskeletal associated protein)
- AOPEP (aminopeptidase O (putative))
- PDIA5 (protein disulfide isomerase family A member 5)
- SERPINB1 (serpin family B member 1)
- CD24 (CD24 molecule)
- SLC19A2 (solute carrier family 19 member 2)
- NFKBIA (NFKB inhibitor alpha)
- CD59 (CD59 molecule (CD59 blood group))
- NXN (nucleoredoxin)
- HSPB8 (heat shock protein family B (small) member 8)
- MAGEA3 (MAGE family member A3)
- TNFSF10 (TNF superfamily member 10)
- TOB1 (transducer of ERBB2, 1)
- MBNL2 (muscleblind like splicing regulator 2)
- ATP1B1 (ATPase Na+/K+ transporting subunit beta 1)
- CEACAM6 (CEA cell adhesion molecule 6)
- SCGB1A1 (secretoglobin family 1A member 1)
- PRDX2 (peroxiredoxin 2)
- BAMBI (BMP and activin membrane bound inhibitor)
- TSC22D3 (TSC22 domain family member 3)
- LPIN1 (lipin 1)
- MAGED2 (MAGE family member D2)
- STOM (stomatin)
- MTSS1 (MTSS I-BAR domain containing 1)
- EFNA1 (ephrin A1)
- ABHD4 (abhydrolase domain containing 4, N-acyl phospholipase B)
- GLS (glutaminase)
- GAS1 (growth arrest specific 1)
- SPP1 (secreted phosphoprotein 1)
- MKNK2 (MAPK interacting serine/threonine kinase 2)
- GADD45B (growth arrest and DNA damage inducible beta)
- TMEM45A (transmembrane protein 45A)
- CDKN1A (cyclin dependent kinase inhibitor 1A)
- CYB561 (cytochrome b561)
- SGCE (sarcoglycan epsilon)
- 1060P11.3
- COL11A1 (collagen type XI alpha 1 chain)
- ST6GAL1 (ST6 beta-galactoside alpha-2,6-sialyltransferase 1)
- HACD1 (3-hydroxyacyl-CoA dehydratase 1)
- SCNN1A (sodium channel epithelial 1 subunit alpha)
- CLU (clusterin)
- DCN (decorin)
- IFITM1 (interferon induced transmembrane protein 1)
- SELENOW (selenoprotein W)
- DUSP22 (dual specificity phosphatase 22)
- HSD17B6 (hydroxysteroid 17-beta dehydrogenase 6)
- TPD52L1 (TPD52 like 1)
- SC5D (sterol-C5-desaturase)
- SLC25A4 (solute carrier family 25 member 4)
- ITGAV (integrin subunit alpha V)
- IFITM2 (interferon induced transmembrane protein 2)
- ASS1 (argininosuccinate synthase 1)
- PDGFC (platelet derived growth factor C)
- STK26 (serine/threonine kinase 26)
- WASHC4 (WASH complex subunit 4)

Decreased expression (167):
JUN UNG FANCI H2AX TIMELESS MAD2L1 ORC6 NDC80 SLC20A1 SUV39H1 HMGA1 PHLDA2 SHCBP1 MSH2 TK1 HBEGF DONSON FABP5 NET1 MYBL1 RFC3 PRKDC RNASEH2A LIG1 STMN1
DUT SPC25 GTSE1 CEP55 LSM5 RAD51AP1 JADE2 RRM1 YKT6 ZWINT STEAP1 HELLS NETO2 CSE1L RFC4 ETV1 DSCC1 FOSL1 PHLDA1 MELK ENC1 FABP7 TLR4 TFPI2 TRIP13
IGF2BP3 PBK SOX9 DUSP6 SMC4 SPRED2 KIF15 CENPF ASPM ASF1B MCM10 CENPA TUBB4B RRM2 CCNA2 TYMS MYC IL1R2 TNFAIP6 MCM6 LPAR1 RAD54B TTK CCNF STX1A
VRK1 HMGB2 DLGAP5 PLK4 NASP EGR2 PNP KCNJ2 NRP1 CDC45 MCM3 CDC6 ANPEP MCM5 MCM7 KIF11 PCNA DNMBP P2RY14 BUB1 PTPRO KIF18B PRC1 CKS1B NCAPG2
ECT2 MTHFD1 AURKA RACGAP1 DKK1 NFE2L3 CCNB1 RANBP1 SMC2 RFC2 SH2B3 POLD1 SPRY2 TUBB POLE2 TACC3 KCTD12 PRIM1 ETV5 GINS1 CCL8 NEMP1 NT5E LMNB1 ELOVL6
NCAPH PSRC1 TOP2A GINS2 EGR3 CHAF1A UBE2C CCNE2 TPX2 TCF4 EXO1 RFC5 CENPU HMGA2 FANCG EREG TMPO AURKB CD36 MKI67 ATAD2 F2RL1 MCM4 RBBP8 CDC25A
KLF4 DNAJC9 MCM2 CXCL14 ST3GAL5 PCLAF MANSC1 RAD51 CDK1 BRCA1 DHFR FEN1 DCBLD2 FOXM1 DTL SPARCL1 HJURP
